Organism: Homo sapiens
Source: Enrichr library LINCS L1000 Chem Pert
Set type: genes differentially expressed after treatment with a drug or compound
Resource: https://clue.io/

Up-regulated or higher (31):
C11orf71, BUB1, SMNDC1, PRCP, TRIM13, BATF, AKR1C2, SSBP2, ZNF821, NAXD, ADH5, DNMT3L, CCL25, MAGOHB, DPF2, GYG2, BTF3P11, COPZ2, CCR9, CARMIL1, GUF1, NOTCH1, DDX23, DCC, BABAM2,
DSG2, C1orf35, GAP43, BCL10, ERG28, CACYBP

Down-regulated or lower (6):
INF2, ANKRD12, ING1, ITIH4, HCG4B, WASHC3

Set: CPC012 MCF7 6H-BRD-K61776140-10.0
